Set: LJP005 HS578T 24H-withaferin-a-3.33
Species: Homo sapiens
Database: Enrichr library LINCS L1000 Chem Pert
Set type: genes differentially expressed after treatment with a drug or compound
Resource: https://clue.io/

Up-regulated or higher (160):
SCGB1D2 ABHD4 ZFP36 HTATIP2 TFAP2B RIT1 TFPI PELI1 NPC1 GADD45B GPC3 GATA3 EGR3 GALNT6 HSPH1 KDM5A S100A12 IER2 UCHL1 GLRX HSPB8 ME1 AIM2 UBXN7 S100A9
NEDD4L SPTLC2 CRABP1 SNX11 NEU1 RSRP1 LPIN1 EGR1 LCN2 CDC25A RAPGEF2 RAE1 GULP1 CA2 DNAJB2 MAP1LC3B ST3GAL6 H2BC8 ST7 CDKN1A SOX10 IL6R CYB5R1 HMOX1 HP
CCND1 LAMP2 H4C8 IL1R2 AKR1B10 OSER1 RAB5IF HSPA1A ARG1 H3C10 UFD1 CAMP XIST MIR22HG S100A7 LOC100505650 TUBB2A STX3 ZNF586 ZNF292 HSPA6 GNPDA1 MXI1 MCOLN1 SPR
UGCG GPER1 NCOA3 BLVRB KRT5 GLS BAG3 ALKBH1 COL2A1 DUSP6 PGRMC1 KRT14 ISG20 FRZB RGS2 PPP1R15A RRAGD MAN1A1 LOC100272216 SLC33A1 DEFB1 HOXB2 PNP ARMCX3 JUNB
SLC2A3 PMAIP1 SLC31A1 H2BC12 CHORDC1 PROM1 DCP2 EIF5 MSRB1 GLA ATF3 RCAN1 DUSP1 BAZ1A DSP SLC31A2 BANP CTH NOTCH2NLA H2BC12L KRT6B SLC30A1 DDIT3 UBR4 CALCOCO2
MT1X DNAJB1 PPM1A ADGRG2 SLC5A3 ARFIP2 SCGB2A1 ACSL1 LHFPL2 IFRD1 ATP6V0E1 DUSP3 MT1M MLLT11 KLHL21 TUFT1 PI3 DNAJC6 DNM1 CHI3L1 GADD45A MTF2 SQSTM1 SAT1 IGF2BP2
ANKRD12 LTF SCGB2A2 HSPA2 KLHL24 EXOSC4 MLPH MFAP3L RNF114 PIK3C2A

Down-regulated or lower (127):
WDR1 MAGEA12 PLCB3 DES CDH11 PALLD DDB2 CD58 MYH11 DUOX2 F2R AP2B1 FEZ1 LIPA ID4 MMP12 PGM1 FARP1 NR2F1 NNT IMPDH2 IGFBP5 MGP PAIP1 MSLN
PBX1 ABAT SERPINE2 PSMB8 UPK1B TMEM47 SYNCRIP LGALS3BP SUB1 CKB DPYSL3 LAMB1 TSPYL4 HS3ST1 GBP1 TM4SF1 PLN IGFBP7 TGFB1I1 PCP4 MXRA7 NEFH IGFBP3 DKK3 OLFM4
FST CTBP1 MYOF TOP2A MBNL1 BASP1 TPM1 MAGEA6 CXCL10 IFITM1 ARHGAP1 PDLIM2 PDGFRA MAGEA3 SOX4 SNAP25 CEACAM6 PKIG THBS1 PDGFC RBM3 IFIT1 STMN1 LOXL1 ISG15
RFTN1 SPARC RAB31 OXCT1 COL1A2 IPO5 FBN1 PTPRN2 MYH10 TFF1 LGR5 CCND2 WWTR1 EREG PTGS1 ARL4C MYLK AXL POSTN FERMT1 GSTM4 GABBR2 IGFBP2 NREP H4C3
ARHGDIB ATF1 SULF1 PRSS23 A2M ACTA2 CEACAM5 PDE8B LRIG1 LAMC1 PSD3 ADIRF TNS3 MXRA5 CPS1 ABL1 PTGER4 MARCKS NIPSNAP2 CALD1 FOXF1 HES1 CCDC85B PTGIS FILIP1L
TP53 FGFR3
